Gene set: BRD-K01877528_TL_HRAS26 BRD-K01877528_A375_6.0_h_10.0_um
Species: Homo sapiens
Database: Harmonizome dataset LINCS L1000 CMAP Signatures of Differentially Expressed Genes for Small Molecules
Set type: small molecule perturbation
Association: gene-small molecule associations by differential expression of gene following small molecule perturbation
Measurement: gene expression by L1000 assay

Increased expression (106):
1060P11.3 ABCC1 ACKR3 ADM ALDOC ARHGEF2 ASNS ATF3 AZGP1 BCL3 BHLHE40 BNIP3 BNIP3L BTG1 BTG2 C1QA CASP10 CCL4 CD163 CD164 CD40 CD55 CD69 CHI3L1 COL6A2
COXFA4L2 CXCL8 DDIT4 DEPP1 DUSP1 EFNA1 EGR1 EIF1 ENO2 EPAS1 FADS1 FBN2 FOS FOSB HILPDA HK2 HLA-DQA1 HLA-E HMOX1 HSP90AB1 HSPA1A HSPA6 IER3 IGFBP3 IGL
INSIG1 JUN JUNB KDM3A KLHL24 MARCHF6 MDK ME1 MEF2C MLLT11 MMP12 MXI1 NACA NDRG1 NEAT1 NELL2 NFKBIA NR4A1 NUPR1 OGA OLFML2A PFKFB3 PGK1 PLD3 PLIN2
PLPP3 PPP1R15A PRSS21 RELB RETREG1 RGS1 RGS16 RHOB SELENBP1 SELENOW SERTAD2 SHC1 SLC2A3 SLC2A5 SLC6A8 SNX13 SOD2 SPRY1 SQSTM1 STC1 TKT TNFAIP3 TNIP1 TNNC1 TRD
TRDV3 TTN VEGFA VWF WSB1 ZFP36

Decreased expression (55):
CKS2 KRT10 BASP1 KHDRBS3 DNAAF2 DKK1 MGAT2 SLC26A2 MANSC1 PGRMC2 RBBP8 MARCKS TFPI2 KCNJ16 TESC EBAG9 RMI1 HAT1 KANK1 RANBP6 CPB1 CXCL14 NMI UBR7 PLAT
UPK1B ACTN1 SNRPG CCNF RRS1 SPINK1 VCAN MCUR1 LYPLA1 SPARC TXNDC9 MOK AMACR CDH2 CLC CTSG TM4SF1 TYRP1 SLIRP THBS1 CST3 F5 CPVL PRSS23 POLE2
MTCL1 CD58 SRPX TLE1 PTGDS
